# I-505056

Organism: Homo sapiens
Source: Enrichr library LINCS L1000 Chem Pert Consensus Sigs
Set type: genes differentially expressed after treatment with a drug or compound
Resource: https://maayanlab.cloud/sigcom-lincs/#/Download

Up-regulated or higher (234):
ACKR3, ADD3, AKR1C1, AKR1C2, ANK2, ANKRD10, AREG, ARG2, ARHGEF2, ARL4A, ARMCX6, ASNS, ASS1, ATF3, ATF4, BANP, BAZ2B, BIRC3, BRD4, BTG1, CBS, CCL20, CCNB1IP1, CCNG2, CCNL1,
CDKN1A, CDKN1B, CEBPB, CEBPG, CEMIP, CHAC1, CHIC2, CHMP4A, CLDN3, CLEC3B, CLGN, CLIC4, CLU, CNPY3, COL6A2, CPNE1, CRABP1, CRABP2, CRYAB, CTH, CTSK, CXCL1, CXCL14, CXCL2, CXCL3,
CXCL6, CXCL8, CYP1A1, DCLK1, DDIT3, DDIT4, DKK1, DLK1, DNAJB9, DNAJC12, DUSP5, EIF1, EIF4EBP1, ENOPH1, ERGIC3, FBXW12, FCGBP, FOSB, FOXO3, FTH1, G0S2, GABRP, GADD45A, GCNT3, GDF15,
GEM, GPM6B, GPX4, GRB10, GTF2IRD1, GTPBP2, GULP1, HAUS2, HBP1, HERPUD1, HILPDA, HMOX1, HSPA13, HSPA5, HSPA6, IER3, IER5, IFRD1, IGFBP3, IGFBP4, IGFBP6, IKZF1, IL1R1, IL6, INHBE,
ISLR, ITM2B, JMJD1C, JUN, JUND, KAZN, KLF2, KLF6, KLHL24, KLK5, KLK6, KRCC1, KRT14, KRT15, KRT16, KRT23, LARP6, LCN2, LHPP, LOX, LPAR1, LRRC8D, MAP1LC3B, MAP2K5, MINDY1,
MMP7, MNT, MT1F, MT1M, MTHFD2, MXI1, MYC, NDE1, NFIL3, NNMT, NOTCH3, NPIPA1, NR1D2, NRIP1, NUPR1, PCK2, PCOLCE, PDCD4, PDGFA, PDGFRA, PELI1, PGLS, PHGDH, PHLDA1, PLAAT3,
PLPP3, PMAIP1, PNRC1, PPIB, PPM1B, PPP1R15A, PROM1, PSAT1, PSPH, PTGS2, PTN, PTPRZ1, PTX3, PYCR1, RABGAP1L, RCAN1, RCN1, RELB, RGS16, RIN3, RIPK2, RND3, RRAGC, S100P, SAT1,
SCAND1, SCYL3, SELE, SELENOP, SERPINA3, SERPINB4, SH3YL1, SHMT2, SIRT1, SLC16A6, SLC1A4, SLC35F2, SLC38A1, SLC38A2, SLC3A2, SLC5A6, SLC7A1, SLC7A11, SLC7A5, SMOX, SOX9, SPATA20, SPINT1, SPRY2, SQSTM1,
STAG2, STC2, TANK, TCEA1, TCF7, TFPI, TGFBI, TGIF1, TNFAIP6, TPSAB1, TPSB2, TRIB1, TRIB3, TRIM29, TRIM8, TSC22D1, TSC22D3, TUBB2B, TXNIP, UPP1, VCAM1, VEGFA, VLDLR, VPS28, WDR45,
XBP1, XPNPEP1, XPOT, ZBTB10, ZBTB38, ZHX2, ZIC1, ZNF160, ZNF721

Down-regulated or lower (248):
TEX2, EBP, RAD51C, GPD1L, ID3, CDCA3, DIO2, SMC2, CDK1, GYS1, ICMT, E2F2, MRPL17, GYG1, KCTD12, GZMA, TGM2, MN1, GRPEL1, NACC2, TUBG1, PPP6C, CDK2, RAB5C, PDZK1,
MEX3D, ATP6V1B2, SHCBP1, PXMP2, ARPC5, UBAC1, ACLY, MBD2, PRC1, ATP5MC3, SLC9A6, CETN2, STOM, RRS1, SNRNP25, DTL, EFEMP1, RPS4Y1, DAPK1, ACTG2, POLR2K, NRGN, PCNA, POLR3K, GTF2A2,
ASF1B, CORO1C, FEN1, AMD1, GPI, PKM, CAPZB, CEP55, RACGAP1, SLC46A3, LTA4H, KIF18B, ARL5A, ATP1A1, MDFIC, UQCRFS1, SIRPA, GBP1, ARHGDIB, NCAPD3, CADPS2, SCML1, COL4A6, TGFB1, SPC25,
DLD, TACC3, EIF1AY, TMEM164, SLBP, RFC3, POP1, UBE2S, MPP1, B4GAT1, CEACAM1, CBR3, PPP2R1B, MAD2L1, MYH10, NDUFS3, GINS1, EXOSC4, SLC2A5, KANK2, MCM10, KDM5D, PGC, CDC25A, ECI2,
S100A8, GABRE, AK4, ACAT1, UBE2N, HMOX2, EXO1, NDUFA8, SLIRP, SLC1A1, CYCS, CTSH, POLA2, PWP1, CDKN3, PLN, MCM3, PCP4, ADAM9, LMO2, TFDP1, GSTA1, IDH3A, SKP2, EIF4G1,
TSLIG3A, CD9, COPS7A, SMTN, GNA11, RER1, PBK, SAMHD1, IQGAP2, CALD1, PAK1, CORO1A, LDHA, HMGB3, ADAM19, ME2, STIMATE, ATP5PF, CD2, CAV1, GATM, SRSF1, ARPC5L, ORM1, NR2F2,
MAN1A2, TRAPPC4, CDC6, PPP5C, PSMD6, HJURP, TKTL1, PIK3C2B, POP5, ADA, PODXL, PTGER3, FLNA, SPDL1, TUBB6, GINS2, FUCA1, TFRC, PPP1R1A, KPNA2, CCNA2, DSCC1, NAT1, PITRM1, CTPS1,
GPRASP1, RRM2, SGK1, ASRGL1, PLK1, DMXL2, ACOT7, CXCL9, PCLAF, MMP12, ATAD2, PRKCA, CNN1, VAMP7, TRIM14, MMP9, FANCI, TAF9B, GNPTAB, LIG1, NDUFB3, NPY, TMPO, HPGD, GZMK,
BIRC5, IDH2, MYBL2, CDCA4, TLR4, RAB4A, SMIM8, FGFR3, HMGCS2, STMN1, E2F8, MRPS12, ANOS1, SELENOT, GTSE1, CAV2, CXCL10, KIF20A, JMJD6, PRKCB, NCAPH, AP1S1, CMC2, ACO1, RHOBTB3,
CCL5, RPS6KA1, FH, MPHOSPH9, CTSC, ESPL1, MRPS2, CCNF, POSTN, PDHA1, B3GNT2, DLGAP5, ZNF185, TMEM70, POLE2, GDE1, PSMD10, MKI67, SLC25A5, FAM111A, BUB1, TLN1, TIGAR
